# Lamivudine-35 mg/kg in Water-Rat-Liver-1d

Organism: Rattus norvegicus
Source: Enrichr library DrugMatrix
Set type: genes differentially expressed in rat or human cells and tissues after a compound
Resource: https://ntp.niehs.nih.gov/drugmatrix/

Up-regulated or higher (305):
Aadac, Abca8a, Abcb11, Abcc6, Acaa2, Acad8, Acadl, Acadm, Acadvl, Acp3, Acsl4, Actl6a, Adh1c, Adra1b, Auh, Agxt2, Akr1a1, Alb, Aldh3a2, Alpk3, Anapc2, Anxa1, Apoa1, Apoc1, ARD1,
Arl4a, Asgr2, Asxl1, Atp5f1c, Atp5mc1, Atp5mc3, Atp5mf, Atp6v0b, Atp6v1c1, Baat, Banf1, Bet1, Bkgd, Bola3, Bsg, Btf3, C18h18orf32, C9h2orf69, Capn15, Cavin2, Cbr4, Ccdc12, Ccdc126, Cd302, Cdh1,
Cdk1, Cela1, Cept1, Ciao2a, Cisd1, Clpx, Cmbl, Cmpk1, Cnppd1, Copb2, Cox14, Cox7a2l, Cox7b, Cpb2, Cpeb4, Cpn1, Crot, Ctbs, Cxcl12, Cycs, Cyp2a2, Cyp2c22, Cyp3a18, Cyp3a23-3a1, Dapk1,
Ddx1, Decr1, Dhrs1, Dmac1, Dnajc15, Dnase1l3, Uox, Dpp4, Dpyd, Dram2, Eci3, Eef1b2, Ehhadh, Eif2s1, Eif2s2, Eif4a1, Eif5, Emc2, Ephx2, Faap24, Fabp1, Fabp7, Fam111a, Fetub, Fgf9,
Fmo5, Folr1, Ftcd, Fth1, Galnt11, Gars1, Gbe1, Gcgr, Gda, Gdi2, Gfm1, Gldc, Glod5, Gnmt, Grhpr, Grpel1, Gsta2, Gsta3, Hadhb, Hexa, Hmga2, Hnrnpm, Hprt1, Hrg, Hsd17b10,
Hspa5, Hspe1, Iah1, Ibsp, Igfbp2, Immt, Insig2, Isca1, Isca2, Ivd, Kat2b, Kgd4, Khk, Kifc1, Klc4, Pnp, Kmt2b, Kti12, Lamtor1, Ldha, LOC120101643, LOC302085, Lrp1, Lypla1, Mag,
Mal2, Map2k5, Map4k3, Marchf6, Mat2b, Mcee, Mcrip2, Mdh2, Mgat3, Mrpl16, Mrpl28, Mrpl30, Mrpl32, Mrps14, Mrps23, Mrps24, Mrps25, Mrps33, Mrps35, Mtch2, Nap1l4, Naxe, Ndufa5, Ndufb8, Ndufs7,
Nipsnap1, Nlgn2, Nnt, Npc2, Nptxr, Nrep, Nsun2, Os9, Osgin1, Papss1, Pbld1, Pcca, Pecr, Pfdn1, Pfdn5, Phb2, Phpt1, Pkig, Pklr, Pld2, Pmvk, Pnrc1, Polg2, Popdc2, Ppa1,
Ppp1r3c, Ppp4r3a, Prdx1, Prdx2, Prdx4, Prodh2, Psma1, Psma2, Psma4, Psma5, Psmb10, Psmb3, Psmb4, Psmb7, Psmb9, Psmc2, Psmc4, Psmd12, Psmd13, Psmd3, Psme2, Pts, Puf60, Pxmp2, Rab11a,
Rab17, Rarres2, Rbm8a, Rbp1, Rcl1, Rdh11, RGD1561181, RGD1565889, Rnf128, Rnf139, Rpl10a, Rpl21, Rpl23, Rpl32, Rpl35a, Rpl39, Rps11, Rps15, Rps17, Rps20, Rps3a, Rps6, RT1-Da, S100a4, Sae1,
Samm50, Sar1b, Sars1, Sdf2l1, Sdhb, Sdhd, Septin2, Serp1, Serpina10, Sert1, Sfr1, Slc19a2, Slc22a18, Slc22a7, Smad5, Sparc, Spc24, Spcs3, Sptbn1, Srd5a1, Stat2, Stmp1, Sub1, Sult1a1, Sult2a1,
Sumo3, Swt1, Tacr1, Tbca, Tent2, Tmed10, Tmed7, Tmem14c, Tmem256, Tmem50a, Tmt1a, Tnf, Tnfrsf9, Tnfsf12, Tpt1, Trap1, Tst, Tubb4b, Ube2l6, Ufsp2, UGT1A6, Uqcc2, Uqcrc2, Uqcrh, Uso1,
Usp2, Vps29, Wdr11, Zfand6, Zfp36l1

Down-regulated or lower (295):
Abhd14b, Abhd8, Abi1, Abtb2, Acaa1b, Acads, Acly, Acox1, Acox2, Acp2, Acss2, Acta2, Adipor2, Adora3, Adtrp, Agt, Ahcy, Akap4, Akr1c3, Akr7a3, Amacr, Amfr, Anapc5, Ankrd13c, Anp32a,
Ap2m1, Apoa2, Apoa5, Apoe, Araf, As3mt, Asgr1, Asic3, Atp5f1a, Atp5f1d, Barhl1, Bri3, C13h1orf115, C1qb, C2, C3, C4bpb, C9, Ca3, Cavin3, Ccl6, Ccs, Cd74, Cdc42, Cdh17,
Cdo1, Ceacam9, Cebpa, Cfi, Cideb, Cldn3, Clec4f, Clu, Comt, Copz1, Cp, Cpq, Cpt1a, Cr1l, Creg1, Csad, Csrp1, Cth, Ctsc, Cxxc5, Cyp1a2, Cyp2c11, Cyp2c6, Cyp2e1, Cyp4f6,
Dcxr, Depp1, Dgat2, Dhtkd1, Dnajb9, Dohh, Dpys, Dynll1, Ebp, Echs1, Eef2, Egfr, Emc10, Enpp2, Ephx1, Esd, Ethe1, Exosc5, F10, Fads1, Fah, Fahd2a, Fasn, Fbp1, Fbxo9,
Fgb, Fmo1, Fmo3, Fndc3a, Furin, G6pc1, Gabarap, Gamt, Gc, Gckr, Gclm, Ghdc, Gjb1, Gk, Glul, Gmppa, Gpha2, Gstm1, Gstt3, Hadh, Hal, Hao2, Havcr1, Herpud1, Hp,
Hsd17b2, Hsd17b6, HSD3B, Hsd3b7, Hspa8, Icam1, Idi1, Ip6k1, Itih3, Itih4, Itpa, Katnbl1, Kcna2, Kctd6, Klf9, Kynu, Lamp2, Lcat, Ldhal1, Lgals8, Lman1, Ltap1, Lypla2, Macrod1, Masp2,
Mat1a, Mgat4b, Mgst1, Mif, Mpc1, Mpnd, Mpp1, Mrfap1, Mrpl11, Mrpl17, Mrps16, Msmo1, Mtarc1, Mxd4, Myd88, Myo9a, Napa, Ndufa3, Ndufaf8, Ndufb10, Ndufb7, Nfatc4, Ninj1, Nomo1, Nr2f6,
Nt5e, Oaf, Otc, P4hb, Pabir1, Pacc1, Pck1, Pdia3, Pdk2, Pemt, Perp, Pgap6, Pgcka1, Pgrmc1, Pigr, Pitpnb, Plau, Plbd2, Plg, Plpp3, Pon1, Pon2, Ppp2r1b, Psmc1, Psme1,
Pttg1ip, Qki, Rab5if, Rab6a, Rbbp7, Rbis, Reep6, RGD1309362, RGD1565157, Rhog, Rin2, Rita1, Rnase4, Rnasek, Rnf10, Rnf130, Rpl10, Rpl18, Rpl6, Rps19, Rps8, Rpsa, Rrp7a, S100a16, S100b,
Scarb1, Scp2, Sdf4, Sec11c, Secisbp2l, Selenof, Selenop, Selenow, Sephs2, Serpina3c, Serpina3n, Serpini2, Shfl, Shmt2, Slc10a1, Slc22a1, Slc25a10, Slc25a30, Slc27a2, Slc37a4, Slc38a3, Slc40a1, Slc66a2, Slc6a13, Slc7a12,
Slc8a2, Slk, Smpd1, Snrpel1, Sod1, Son, Spp2, Sqor, Srrm2, St3gal6, Stard10, Stt3b, SULT1C1, Sult1e1, Suox, Swi5, Tcp1, Thada, Timm13, Tln2, Tmbim6, Tmed9, Tmem176a, Tmem205, Tmem97,
Tob2, Tram1, Trappc5, Tsc22d1, Ttn, Txn1, Txnip, Ugp2, Upb1, Urah, Vamp4, Vdac2, Vdac3, Vps51, Vtn, Wbp1l, Wbp2, Xpo7, Xylb, Zfp410
